GSE205070_2_v_4_mertk_mouse
Mus musculus (genes given as human orthologs), Harmonizome dataset RummaGEO Gene Perturbation Signatures

rpe c57bl/6 p25 biol rep strain c57bl/6j epithelial wildtype none direct ex vivo use vs rpe mertkov1 p25 biol rep 1 strain c57bl/6j epithelial mertk knockout version none direct ex vivo use (RummaGEO, )

Study: GSE205070
Link: https://rummageo.com/term-search?q=GSE205070
Set type: gene perturbation
Association: gene-gene perturbation associations by differential expression of genes across RNA-seq samples from NCBI GEO
Measurement: gene expression by RNA-seq

Increased expression (14):
- ADCY7 (adenylate cyclase 7)
- ARID5A (AT-rich interaction domain 5A)
- CD53 (CD53 molecule)
- CEBPD (CCAAT enhancer binding protein delta)
- CFI (complement factor I)
- CYTH4 (cytohesin 4)
- EXD1 (exonuclease 3'-5' domain containing 1)
- FCER1G (Fc epsilon receptor Ig)
- ITGB2 (integrin subunit beta 2)
- LAPTM5 (lysosomal protein transmembrane 5)
- LGALS9 (galectin 9)
- MYO1F (myosin IF)
- STAT1 (signal transducer and activator of transcription 1)
- STAT2 (signal transducer and activator of transcription 2)

Decreased expression (10):
- ABCA1 (ATP binding cassette subfamily A member 1)
- EIF3J (eukaryotic translation initiation factor 3 subunit J)
- INS (insulin)
- IVD (isovaleryl-CoA dehydrogenase)
- JMJD7 (jumonji domain containing 7)
- MERTK (MER proto-oncogene, tyrosine kinase)
- PRLR (prolactin receptor)
- RAB37 (RAB37, member RAS oncogene family)
- TYRO3 (TYRO3 protein tyrosine kinase)
- VIPR2 (vasoactive intestinal peptide receptor 2)
